# BRD-K13390322_AT-7519_A375_24_h_3.33_um

Organism: Homo sapiens
Source: Harmonizome dataset LINCS L1000 CMAP Signatures of Differentially Expressed Genes for Small Molecules
Set type: small molecule perturbation
Association: gene-small molecule associations by differential expression of gene following small molecule perturbation
Measurement: gene expression by L1000 assay

Increased expression (93):
- IER3 (immediate early response 3)
- IL7R (interleukin 7 receptor)
- TSPAN7 (tetraspanin 7)
- JUN (Jun proto-oncogene, AP-1 transcription factor subunit)
- RARRES2 (retinoic acid receptor responder 2)
- CES1 (carboxylesterase 1)
- FOSB (FosB proto-oncogene, AP-1 transcription factor subunit)
- CPE (carboxypeptidase E)
- TNFAIP3 (TNF alpha induced protein 3)
- BHLHE40 (basic helix-loop-helix family member e40)
- STC1 (stanniocalcin 1)
- GAS6 (growth arrest specific 6)
- BPIFA1 (BPI fold containing family A member 1)
- PECAM1 (platelet and endothelial cell adhesion molecule 1)
- DPT (dermatopontin)
- PDE2A (phosphodiesterase 2A)
- LAMP3 (lysosome associated membrane protein 3)
- GADD45B (growth arrest and DNA damage inducible beta)
- MSLN (mesothelin)
- APLP2 (amyloid beta precursor like protein 2)
- ORM1 (orosomucoid 1)
- HSPA6 (heat shock protein family A (Hsp70) member 6)
- EPAS1 (endothelial PAS domain protein 1)
- CD48 (CD48 molecule)
- MYC (MYC proto-oncogene, bHLH transcription factor)
- GAL (galanin and GMAP prepropeptide)
- PALLD (palladin, cytoskeletal associated protein)
- NUPR1 (nuclear protein 1, transcriptional regulator)
- C7 (complement C7)
- SLPI (secretory leukocyte peptidase inhibitor)
- MXRA5 (matrix remodeling associated 5)
- CLU (clusterin)
- FABP4 (fatty acid binding protein 4)
- CHI3L1 (chitinase 3 like 1)
- ESR1 (estrogen receptor 1)
- FMO2 (flavin containing dimethylaniline monoxygenase 2)
- LTB (lymphotoxin beta)
- SLC1A3 (solute carrier family 1 member 3)
- NR4A1 (nuclear receptor subfamily 4 group A member 1)
- PLPPR4 (phospholipid phosphatase related 4)
- GPX3 (glutathione peroxidase 3)
- EGFL6 (EGF like domain multiple 6)
- TMT1A (thiol methyltransferase 1A)
- ATF3 (activating transcription factor 3)
- CD52 (CD52 molecule)
- PMAIP1 (phorbol-12-myristate-13-acetate-induced protein 1)
- 1060P11.3
- EGR1 (early growth response 1)
- GUCY1A1 (guanylate cyclase 1 soluble subunit alpha 1)
- GADD45A (growth arrest and DNA damage inducible alpha)
- ASS1 (argininosuccinate synthase 1)
- PTPRC (protein tyrosine phosphatase receptor type C)
- SAT1 (spermidine/spermine N1-acetyltransferase 1)
- ST6GALNAC5 (ST6 N-acetylgalactosaminide alpha-2,6-sialyltransferase 5)
- CTSZ (cathepsin Z)
- CCL8 (C-C motif chemokine ligand 8)
- HLA-DQB1 (major histocompatibility complex, class II, DQ beta 1)
- ACKR3 (atypical chemokine receptor 3)
- FOS (Fos proto-oncogene, AP-1 transcription factor subunit)
- CXCL13 (C-X-C motif chemokine ligand 13)
- HLA-DQA1 (major histocompatibility complex, class II, DQ alpha 1)
- MMP1 (matrix metallopeptidase 1)
- FRZB (frizzled related protein)
- HBB (hemoglobin subunit beta)
- BTG2 (BTG anti-proliferation factor 2)
- LYZ (lysozyme)
- CXCL9 (C-X-C motif chemokine ligand 9)
- ZFP36 (ZFP36 zinc finger CCCH-type)
- SCG5 (secretogranin V)
- ADIRF (adipogenesis regulatory factor)
- H1-2 (H1.2 linker histone, cluster member)
- ADAMTS1 (ADAM metallopeptidase with thrombospondin type 1 motif 1)
- SLCO3A1 (solute carrier organic anion transporter family member 3A1)
- MT1E (metallothionein 1E)
- SLC2A3 (solute carrier family 2 member 3)
- CTTN (cortactin)
- DUSP1 (dual specificity phosphatase 1)
- GLIPR1 (GLI pathogenesis related 1)
- LYN (LYN proto-oncogene, Src family tyrosine kinase)
- XIST (X inactive specific transcript)
- FOLR1 (folate receptor alpha)
- C3 (complement C3)
- ADH1B (alcohol dehydrogenase 1B (class I), beta polypeptide)
- CASP10 (caspase 10)
- CCN1 (cellular communication network factor 1)
- SERPINF1 (serpin family F member 1)
- JUNB (JunB proto-oncogene, AP-1 transcription factor subunit)
- S100A8 (S100 calcium binding protein A8)
- RBP4 (retinol binding protein 4)
- CXCR4 (C-X-C motif chemokine receptor 4)
- CXCL10 (C-X-C motif chemokine ligand 10)
- SERPINA5 (serpin family A member 5)
- KLF10 (KLF transcription factor 10)

Decreased expression (79):
- ANXA1 (annexin A1)
- APOBEC3B (apolipoprotein B mRNA editing enzyme catalytic subunit 3B)
- ASPM (assembly factor for spindle microtubules)
- AURKA (aurora kinase A)
- BASP1 (brain abundant membrane attached signal protein 1)
- CCNA2 (cyclin A2)
- CCNG2 (cyclin G2)
- CD59 (CD59 molecule (CD59 blood group))
- CDC20 (cell division cycle 20)
- CDC25B (cell division cycle 25B)
- CDKN3 (cyclin dependent kinase inhibitor 3)
- CEACAM1 (CEA cell adhesion molecule 1)
- CEACAM6 (CEA cell adhesion molecule 6)
- CENPA (centromere protein A)
- CENPF (centromere protein F)
- CLTA (clathrin light chain A)
- CRK (CRK proto-oncogene, adaptor protein)
- CXCL5 (C-X-C motif chemokine ligand 5)
- DLGAP5 (DLG associated protein 5)
- EDNRB (endothelin receptor type B)
- ERBB3 (erb-b2 receptor tyrosine kinase 3)
- ETV1 (ETS variant transcription factor 1)
- FZD7 (frizzled class receptor 7)
- GPSM2 (G protein signaling modulator 2)
- GRIA2 (glutamate ionotropic receptor AMPA type subunit 2)
- HPGD (15-hydroxyprostaglandin dehydrogenase)
- HSD17B11 (hydroxysteroid 17-beta dehydrogenase 11)
- ID4 (inhibitor of DNA binding 4)
- IGFBP4 (insulin like growth factor binding protein 4)
- JADE2 (jade family PHD finger 2)
- KEAP1 (kelch like ECH associated protein 1)
- KIF14 (kinesin family member 14)
- KLHL9 (kelch like family member 9)
- KRT7 (keratin 7)
- LPAR1 (lysophosphatidic acid receptor 1)
- LTF (lactotransferrin)
- LXN (latexin)
- MARCKS (myristoylated alanine rich protein kinase C substrate)
- MELK (maternal embryonic leucine zipper kinase)
- MPRIP (myosin phosphatase Rho interacting protein)
- NEK7 (NIMA related kinase 7)
- NMI (N-myc and STAT interactor)
- OAS1 (2'-5'-oligoadenylate synthetase 1)
- OXA1L (OXA1L mitochondrial inner membrane insertase)
- PBK (PDZ binding kinase)
- PDE4B (phosphodiesterase 4B)
- PDHX (pyruvate dehydrogenase complex component X)
- PDLIM5 (PDZ and LIM domain 5)
- PDS5A (PDS5 cohesin associated factor A)
- PKM (pyruvate kinase M1/2)
- POLE2 (DNA polymerase epsilon 2, accessory subunit)
- PPFIBP2 (PPFIB scaffold protein 2)
- PPP3CA (protein phosphatase 3 catalytic subunit alpha)
- PTPN12 (protein tyrosine phosphatase non-receptor type 12)
- PTX3 (pentraxin 3)
- RIN2 (Ras and Rab interactor 2)
- RPL36AL (ribosomal protein L36a like)
- S100A2 (S100 calcium binding protein A2)
- S100A7 (S100 calcium binding protein A7)
- SLC1A1 (solute carrier family 1 member 1)
- SLC26A2 (solute carrier family 26 member 2)
- SLC4A4 (solute carrier family 4 member 4)
- SMAD3 (SMAD family member 3)
- SMC4 (structural maintenance of chromosomes 4)
- TBC1D4 (TBC1 domain family member 4)
- TCN1 (transcobalamin 1)
- TIMM9 (translocase of inner mitochondrial membrane 9)
- TLR4 (toll like receptor 4)
- TNC (tenascin C)
- TOX3 (TOX high mobility group box family member 3)
- TPX2 (TPX2 microtubule nucleation factor)
- TSPYL5 (TSPY like 5)
- TUBB3 (tubulin beta 3 class III)
- TUBB4B (tubulin beta 4B class IVb)
- TUBB6 (tubulin beta 6 class V)
- VCAN (versican)
- WWTR1 (WW domain containing transcription regulator 1)
- ZIC1 (Zic family zinc finger 1)
- ZMIZ1 (zinc finger MIZ-type containing 1)
